# Drospirenone_SNU-1

Organism: Homo sapiens
Source: Harmonizome dataset Tahoe Therapeutics Tahoe 100M Perturbation Atlas
Set type: drug perturbation
Association: gene-drug perturbation associations by differential expression of gene following drug perturbation
Measurement: gene expression by RNA-seq

Drospirenone perturbation in SNU-1 cell line (Tahoe Therapeutics)

Increased expression (100):
TMSB4X, EEF2, RPL3, SRRM2, LOC112694756, HNRNPA1, ANKRD11, NONO, DSCAM, MTHFD2, PLXNA1, ACTG1, KMT2D, HSPA9, CSF1, EGFR, NUMA1, ELOVL5, GARS1, EEF1G, TRERF1, FXR1, BNIP3, MORF4L2, RBM39,
ANK2, ZFAND3, SESN2, MINK1, PRDX2, PRPF38B, CEP250, NUP58, ENOX1, PER1, TNIP1, PRRC2C, NFAT5, CAMTA1, DIP2C, SF3B1, VEGFA, PLEKHA4, RNF145, ARGLU1, RSRC2, MSI2, SON, SETD5, TTC3,
PFN1, ARIH1, EIF4A2, TACC2, LUC7L3, RPS19, HNRNPU, CRIM1, TMEM41B, ACIN1, CABIN1, PDGFC, PPP3CA, ARID1A, CPNE1, BRD2, PRELID3B, EEF1A1, GOLGA2, GNPDA1, PPP2R2A, NCEH1, CALR, LENG8, DDIT4,
SHC1, BRD4, HUWE1, EIF4H, KDM6B, SREBF2, RPL35, YBX1, TP53BP1, GOLGA4, NFKB2, TBC1D22A, EWSR1, CCNL1, BHLHE40, RPL13A, MYH9, RPL35A, MIDEAS, NCOA3, HNRNPUL1, PYGB, SPTAN1, MGAT5, MT2A

Decreased expression (100):
GAPDH, AHNAK, BMP10, SCD, RBMS3, HSP90AA1, CCND1, TPT1, PTMA, B3GALT1, UBC, RPS27A, ENO1, RPS8, PDE4D, PKM, TOP2A, ARL6IP1, DLG1, MKI67, PDE4B, ARL4C, DIAPH3, BMP2K, ADAM10,
RPS12, CALM2, VCL, CPED1, TM4SF1, NAV2, IFI16, NUCKS1, ALDH1A2, SMC4, ITGB1, S100A10, TUBB4B, RPS23, GNAS, KHDRBS1, DPYD, ALDH3A2, HSPA5, TAS2R14, SOX6, RPL12, SDK1, RPS13, ZNF438,
FAF1, RPL37A, RPS6, NAP1L1, CCNI, RPS15, RPL26, MAP4, WSB1, RPLP1, AP3B1, HSPH1, PAN3, TANC2, RPS2, IRF2BP2, IMMP2L, ROCK2, CENPF, CSE1L, RSL1D1, SYNE2, DEK, YWHAB, ASPM,
RFC3, SP100, TUBA1B, STAT1, RHOA, MYL12B, XPO1, LOC102724023, GBE1, GPATCH8, RPL34, RPL31, SPATS2L, RPL5, KPNB1, HJURP, SMNDC1, NIPBL, POTEF, PKN2, RPL30, ANKRD12, RPLP2, RPS24, PTPN14
